Organism: Mus musculus
Source: Enrichr library SysMyo Muscle Gene Sets
Set type: genes differentially expressed in disease samples or models against controls
Resource: http://sys-myo.rhcloud.com/

Down-regulated or lower (36):
1700001O22Rik, 9330161L09Rik, Adi1, Akt2, Amy1, Ank, Asb4, B3galt1, Bmi1, Cfap68, Ciao2b, Dcun1d4, Efcab14, Fgf2, Flrt1, Hikeshi, Kcnb1, Mgst3, Otub2, Prxl2a, Pygo1, Rnf150, Rorc, RP23-380L19.3, Rpl15,
Slc6a9, Snph, Tab2, Tecta, Tex2, Tpx2, Trappc2b, Ube2n, Zbtb35, Zfp788, Zfp91

Gene list: MGS1352 Murine male age12wk tib anterior day14 post cardiotoxin injection v day0 GSE45577
Study: GSE45577
